Set: NFE2L2 KO MOUSE GSE29632 CREEDSID GENE 2152
Species: Mus musculus
Database: Enrichr library TF Perturbations Followed by Expression
Study: GSE29632
Set type: genes differentially expressed after knockdown, knockout, mutation or overexpression of the named gene
Resource: http://www.ncbi.nlm.nih.gov/geo/

Up-regulated or higher (125):
Cd8b1 Snai1 Ifit1 Ppp1r10 Rfx7 Axin2 Rtkn2 Tcf7 Golt1b Notch3 RNU7-1 Paqr3 Dchs1 P4ha3 Rag1 Wnt2 Mmp11 Tbx2 Skic2 Mrtfa Lgals3bp Npl Clec10a Ndst1 Scaf1
Npnt Veph1 Rara Tead2 Bcl11b Rnf152 Plekhj1 Nckap1 Cftr C1galt1 Mtr Cenpl Trim68 Isg15 Zng1 Ttyh3 Pign Ephb4 St7 Opcml Sp2 Ptk7 Foxm1 Hnrnpa3 Lztfl1
Max Ifi44 Cdh5 Tie1 Slc35c1 Hyou1 Ppbp Smg7 Cd3d Pxylp1 Polr2a Cd3g Mllt1 Mex3d Rftn1 Ttc6 Dusp7 Glp1r Sec16b Bcl2l1 Glb1l2 Jag1 Noa1 Lhx6 Clip2
Nrsn2 Gstt1 St6galnac5 Mkrn3 Trim32 Limd1 Plekho1 Amotl2 Gpbp1l1 Bak1 Chd3 Cercam Hdac7 Gata5 Il20rb Myo6 Agpat1 Tipin Prnd Lsm8 Kcna3 Mid2 Pfas Cd8a Ctdsp1
Ccr9 Nphs2 Rbm45 Fhod1 Tlcd2 Itga6 Zzef1 Pcdh1 Fzd8 Xist Daam2 Thy1 Trim8 Lyve1 Asz1 Ltbp4 Itga4 Spock2 Rasip1 Hspa1b Kif23 Scn3b Spaca3 Cma1 Rnf125

Down-regulated or lower (352):
Ring1 Dner Lrrc26 Chchd10 Myl4 Ly6d Inmt Afp Dhrs11 Zmynd12 Osgin1 S100a4 Tff2 Daglb Ppil6 Col2a1 Pcdhb7 Cth Cap2 Nme5 Ankrd1 Rsph1 Cidea Fabp1 Fgf12
Cox7a1 Cd300lb Capsl Marco Aldh1a1 Eno3 Dcn Krt79 Lpl Dis3l Cox6a2 Cidec Lum Hspb7 Cxcl17 Pparg Scgb3a2 Fabp3 Fpr2 Calml3 Itih4 Uty Lypd2 MT2A Itgb1bp2
Hemgn Bpifb1 Mbp Csrp3 Myom1 Slc6a4 Cpt1b Tent5c Ropn1l Apoa2 Dnajb13 Ambp Zbtb16 Aldh3a1 Adig Egr3 Srl Ccl5 Hspa1a Lrg1 Rarres1 Acsm1 Slc2a1 Tmem205 Ddit4
Myl7 Tcap Plekhb1 Irak1bp1 Apoa1 Rnase6 Agtr2 Vtn Pon1 Angptl1 Dmkn Scara3 Evi2a Kng1 Ugt1a10 Reg3g Il1rn Pctp RPS4XP3 Abhd3 Ryr2 Fam3d Egr2 Gstm1 Dnah6
Pcdh7 Hdc Col11a1 Tnni1 Glo1 Tlr2 Strip2 Clstn2 Sbspon Gnmt Spp1 Snord47 Mylk4 Serpinf1 Kcna5 Synpo2l Ly6g6d Ptn Ddx3y FAM183BP Ckmt2 Ndel1 Serpine1 Clec3b Gsto1
Plin5 Gsta3 Hjv Tpp1 Ncf4 Dynlrb2 Lypd6 Tfpi2 Cyp1b1 Spa17 Tmem107 Plbd1 Trim63 Fgg Ro60 Chrnb1 Tnni3 Fhod3 Ttr Ahsp Obscn Clu Bhlhe22 Spi1 Asns
Scara5 Nr2f6 Drc12 Fst Nfe2l2 Col9a1 Dnali1 Myl3 Pdk4 Slc27a2 Bdh1 Spdyaos Mterf2 Aox1 Gpx2 Pcdhb9 Pck1 Agr2 Sox2 Pigf Pla2g4a Cnmd Tnnc1 Ampd3 Bhmt
Atf3 Otop1 Pcdhb11 Agr3 Smpx Chad C1qtnf3 Pah Acot13 Lmod2 Treml4 Enkur Pcdhb3 Fpr1 Rec114 Efcab10 Lgals3 Apoc2 F2 Hspa4l Tmem232 Calml4 Ak7 Fhit Matn2
Fxyd6 Slc10a6 Pglyrp1 Cav3 Pfdn6 Fgfbp1 Bmp2k Tecrl Ffar4 Cp Cps1 Ucp1 Muc16 Arsk Fgb Actn2 Tcp11l2 Ebf2 Glul Acox2 Ndrg4 Ephx2 Atp6v0d2 Tpd52l1 Glycam1
Ak8 Mybpc3 Perp Igfbp1 Actc1 Thrsp Dhrs7c H2bc4 Apoc1 Adm Rsph4a Bpifa1 Kdm5d ADGRE4P Rnf186 Nudt12 Mybphl Deup1 Rhag Ppp1r36 Iglc2 Slc46a1 Cytl1 Rbm20 Cyp1a1
Popdc2 Mcrip2 Frmd5 Myoz2 Pi4k2b COX8BP Apcs Cckar Aldob Vps52 Asb2 Mad2l1bp Tmem178 Meig1 Efhc1 Fabp4 Ccl19 Scgb3a1 Myh6 Myom2 Mapk10 Mob3a Osr1 Mb Rnf128
Cd68 Alb Tmem182 Macrod1 Ctss Ldb3 Pgam2 Tg Plg Tyrobp Itgb8 Morn5 Mien1 Arhgdig Pzp2 Cdhr4 Acadvl Rasgef1b Cyp2e1 Bpgm Lrrn4 Klhl30 Zfhx4 Angptl3 Tfec
Gabrb1 Pln Fam216b Ccdc162 Rsph10b Serpinc1 Rrp8 Lrrc23 Dpep1 Mkx Mylk3 Uox Olr1 Casq2 Fga Gclc SIGLEC5 Bmp2 Tnnt1 Rbp4 Fbp1 Mlf1 Plaat3 Rbp7 Muc5b
Trim5 Itih3 Ccn3 Adipoq Sln Ckm Tmprss4 Lrrc34 Penk Hspb3 Thbs2 Apof Gc Cthrc1 Itih5 Ttc29 Tnnt2 Eno4 Gdf10 Ahsg Ms4a1 Ly6k Nfkbiz Tmem212 Acadm
Ttn Ccdc181
